Organism: Homo sapiens
Source: Enrichr library Drug Perturbations from GEO 2014 (part 2 of 2)
Set type: genes differentially expressed after treatment with a drug or compound
Resource: http://www.ncbi.nlm.nih.gov/geo/

Up-regulated or higher, continued:
MSC, MSMO1, MSRB2, MSRB3, MSX1, MTA3, MTCH1, MTCP1, MTFR1, MTMR11, MTMR3, MTMR4, MTNAP1, MTPN, MTURN, MTX2, MTX3, MUM1, MVB12A, MVD, MVP, MX1, MXD4, MXRA5, MXRA7,
MXRA8, MYCBP2, MYDGF, MYH10, MYH4, MYH9, MYL6B, MYL9, MYLIP, MYLK, MYO18A, MYO1B, MYO1D, MYOF, MYPOP, N4BP1, NAA10, NAA20, NAA38, NAALAD2, NAB1, NAB2, NABP2, NADK2, NAGK,
NAGLU, NAP1L3, NAP1L5, NARF, NAT14, NAT9, NAV1, NAXD, NBL1, NBPF10, NBPF11, NBPF14, NBPF9, NCALD, NCAM1, NCAM2, NCBP2, NCK1, NCKAP1, NCOA1, NCOA3, NCOA6, NCOA7, NCOR1, NCOR2,
NDFIP1, NDN, NDNF, NDP, NDRG1, NDRG2, NDRG3, NDRG4, NDST1, NDST2, NDUFA1, NDUFA10, NDUFA11, NDUFA12, NDUFA13, NDUFA3, NDUFA8, NDUFAB1, NDUFAF1, NDUFB11, NDUFB3, NDUFB5, NDUFB6, NDUFB7, NDUFS4,
NDUFS5, NECAP1, NEDD4, NEFM, NEK1, NELFB, NEO1, NES, NET1, NETO2, NEU1, NFE2L2, NFIA, NFIX, NFU1, NFYA, NGDN, NHP2, NIBAN2, NICN1, NID1, NIM1K, NIN, NIPSNAP1, NISCH,
NKD2, NKIRAS1, NKIRAS2, NLGN1, NLGN2, NME4, NME7, NMRK1, NNMT, NNT, NOA1, NOMO1, NOMO3, NONO, NOP10, NOPCHAP1, NOTCH3, NOX4, NPAS1, NPC2, NPEPPS, NPHP3, NPL, NPR2, NPTN,
NQO1, NR2F2, NRBP2, NRDC, NREP, NRP1, NSA2, NSDHL, NSF, NSG1, NSRP1, NT5DC2, NT5E, NTAN1, NTAQ1, NTF3, NTM, NTPCR, NTSR1, NUCB1, NUCB2, NUDT11, NUDT16, NUDT18, NUDT22,
NUDT3, NUDT5, NUMA1, NUMB, NUPR1, NUTF2, NXN, OAF, OAT, OCEL1, OCIAD1, OCRL, OGFOD1, OGG1, OGT, OLFM2, OLFML1, OLFML2A, OLFML2B, OLFML3, OPCML, OPN3, OPTN, OR7E156P, OS9,
OSBP, OSBP2, OSBPL1A, OSBPL2, OSBPL3, OSBPL5, OSBPL6, OSBPL7, OSBPL8, OSBPL9, OSER1, OSMR, OSTC, OSTF1, OTUD5, OXA1L, OXCT1, OXLD1, OXR1, P3H1, P3H4, P4HA2, PAFAH1B1, PAG1, PAGR1,
PAIP2, PAK1, PALLD, PALM, PALM2AKAP2, PAM, PAMR1, PAN3, PANK1, PANK2, PANX1, PAPPA, PAPSS1, PAPSS2, PARD6G, PARL, PARN, PARP16, PARVA, PBX2, PBXIP1, PC, PCBP1, PCCA, PCDH10,
PCDH18, PCDH19, PCDH7, PCDHB17P, PCDHB2, PCED1A, PCGF1, PCMTD1, PCMTD2, PCNP, PCNX1, PCNX2, PCOLCE, PCOLCE2, PCSK7, PDCD10, PDCD6, PDCD7, PDCL, PDE4B, PDE4D, PDE5A, PDE6D, PDE7B, PDGFC,
PDGFD, PDGFRA, PDGFRB, PDIA3P1, PDIA4, PDIA5, PDIA6, PDLIM3, PDLIM7, PDPK1, PDPR, PDS5B, PDSS2, PDZRN3, PEBP1, PEDS1, PEF1, PELI1, PELI2, PELO, PENK, PEPD, PEX1, PEX11B, PEX19,
PEX2, PFDN5, PFKFB3, PFKFB4, PFKM, PFN2, PGAM1, PGAP1, PGAP2, PGAP3, PGAP6, PGD, PGF, PGLS, PGM1, PGM2L1, PGRMC1, PGS1, PHC1, PHC2, PHETA1, PHF1, PHF12, PHF13, PHF2,
PHF20L1, PHF21A, PHF23, PHKA1, PHKB, PHLDA1, PHLDA3, PHLDB1, PHPT1, PHTF1, PHYH, PHYKPL, PI4K2A, PI4KA, PI4KB, PIANP, PIAS2, PICALM, PID1, PIDD1, PIGB, PIGC, PIGF, PIGH, PIGM,
PIGN, PIGP, PIGS, PIGT, PIGY, PIK3C2A, PIK3C2B, PIK3IP1, PIK3R1, PIK3R2, PIM1, PINK1, PIP4P1, PIP4P2, PIP5K1C, PITHD1, PITPNC1, PITX1, PITX2, PJA1, PJA2, PKD2, PKM, PKNOX1, PLA2R1,
PLAG1, PLAGL1, PLAGL2, PLAT, PLAU, PLAUR, PLBD2, PLCD1, PLCG1, PLCH2, PLCL2, PLD1, PLD3, PLEC, PLEKHA1, PLEKHF1, PLEKHH2, PLEKHM1, PLIN3, PLOD1, PLOD2, PLPP1, PLPP4, PLPPR2, PLPPR4,
PLPPR5, PLSCR3, PLSCR4, PLTP, PLXNA1, PMEPA1, PMM1, PMP22, PMVK, PNISR, PNKD, PNMA1, PNMA8A, PNPLA7, PNPO, PODN, PODNL1, POFUT2, POGK, POGLUT1, POGLUT2, POGLUT3, POLD4, POLM, POLR1D,
POLR1H, POLR2B, POLR2G, POLR2J3, POLR3GL, POLR3H, POMT2, POMZP3, POPDC1, POPDC3, POSTN, POU2F2, PPA2, PPARD, PPDPF, PPFIBP2, PPIA, PPIC, PPIL3, PPM1D, PPM1E, PPM1M, PPP1CB, PPP1CC, PPP1R11,
PPP1R2, PPP1R21, PPP1R3C, PPP1R7, PPP2R2A, PPP2R2D, PPP2R3A, PPP2R3C, PPP2R5D, PPP3R1, PPP4R1, PPP4R3A, PRADC1, PRAF2, PRCP, PRDM1, PRDX2, PRDX3, PRDX5, PRDX6, PREP, PREPL, PRICKLE2, PRICKLE4, PRKAA1,
PRKAB2, PRKCA, PRKCE, PRKD1, PRMT2, PRMT6, PRNP, PROS1, PROSER1, PRPF8, PRPSAP2, PRR14, PRR16, PRR5, PRR5L, PRRC1, PRRC2C, PRRT1, PRRT2, PRRT3, PRRX1, PRRX2, PRSS23, PRSS35, PRUNE2,
PSAP, PSD3, PSMA1, PSMA3, PSMB1, PSMC4, PSMD10, PSMD7, PSMD9, PSMG2, PTCD2, PTCHD4, PTEN, PTGES2, PTGFRN, PTGR1, PTGR3, PTGS2, PTH1R, PTK7, PTMS, PTN, PTOV1, PTPDC1, PTPN1,
PTPN13, PTPN4, PTPRA, PTPRD, PTPRG, PTPRK, PTPRM, PTPRN, PTPRU, PTRH1, PUM1, PUM2, PURA, PURB, PXDN, PXYLP1, PYCARD, PYROXD2, QPRT, QSOX1, QTMAN, QTRT1, R3HDM4, RAB10, RAB11A,
RAB11FIP2, RAB13, RAB15, RAB22A, RAB23, RAB24, RAB26, RAB28, RAB29, RAB2B, RAB31, RAB35, RAB3IL1, RAB40B, RAB5A, RAB5B, RAB5C, RAB5IF, RAB7A, RAB7B, RAB8B, RAB9A, RABEP1, RABEPK, RABGAP1,
RABL2B, RACK1, RAD17, RAD21, RAD51C, RADX, RAI14, RALGAPB, RALGDS, RALY, RAMP1, RANBP3L, RAP1GAP, RAP2A, RAP2C, RARA, RARS2, RASA1, RASL11B, RASL12, RAVER2, RB1CC1, RBBP5, RBBP9, RBFOX2,
RBL2, RBM15B, RBM22, RBM23, RBM26, RBM34, RBM4, RBM45, RBM4B, RBMS1, RBMX2, RBP1, RCAN2, RCBTB1, RCN3, RCOR2, RCOR3, RDH10, RDH5, RECK, RECQL, RELA, RERE, RETSAT, REV1,
REXO2, RFNG, RFTN1, RFTN2, RFX1, RFX5, RFXANK, RGCC, RGL1, RGMA, RGS10, RGS16, RGS17, RGS2, RHBDD2, RHBDF1, RHOA, RHOB, RHOG, RHOJ, RHOQ, RHOT1, RILPL1, RILPL2, RIMOC1,
RIN2, RING1, RIOK3, RIT1, RMDN3, RMP64, RN7SL1, RNASE4, RNASEH2B, RNASEK, RNASEL, RND2, RND3, RNF112, RNF114, RNF123, RNF128, RNF13, RNF130, RNF135, RNF14, RNF144A, RNF146, RNF150, RNF170,
RNF20, RNF24, RNF38, RNF4, RNF5, RNFT1, RNLS, RNMT, RO60, ROR2, RP2, RPAIN, RPL11, RPL12, RPL13A, RPL14, RPL17, RPL19, RPL21, RPL22, RPL23, RPL23A, RPL23AP64, RPL23AP7, RPL24,
RPL26, RPL27, RPL27A, RPL28, RPL3, RPL30, RPL31, RPL32, RPL35, RPL35A, RPL37A, RPL38, RPL39, RPL41, RPL7, RPL9, RPLP0, RPLP1, RPLP2, RPP25L, RPS11, RPS12, RPS13, RPS14, RPS15,
RPS15A, RPS16, RPS17, RPS19, RPS2, RPS20, RPS23, RPS24, RPS25, RPS27, RPS27A, RPS28, RPS29, RPS3A, RPS5, RPS6, RPS6KA2, RPS6KC1, RRAGA, RRAGB, RRAGC, RRBP1, RRM2B, RSPH3, RSPRY1,
RSU1, RTL10, RTL6, RTL8A, RTL8C, RTN2, RTRAF, RUFY3, RUNX1, RUNX1T1, RUNX2, RUNX3, RUSC1, RUSF1, RWDD4, RXRB, RYBP, RYK, S100A13, S100A16, S100A4, S100A6, S100PBP, S1PR3, SALL2,
SALL4, SAMD1, SAMD14, SAMD3, SAMD4B, SAMD5, SAMD9, SAP130, SAP18, SAP30L, SAR1A, SARAF, SARS1, SASH1, SAT1, SAT2, SATB2, SAV1, SBF2, SC5D, SCAMP1, SCAMP5, SCAND1, SCAP, SCARA3,
SCARB2, SCARF2, SCD, SCD5, SCFD1, SCFD2, SCG5, SCIN, SCMH1, SCN1B, SCN2A, SCOC, SCPEP1, SCRG1, SCUBE3, SCYL2, SDC1, SDCBP, SDCCAG8, SDF4, SDHAF3, SEC11C, SEC22B, SEC22C, SEC23B,
SEC23IP, SEC24B, SEC24D, SEC31A, SEC61A1, SEC61B, SEC61G, SEC62, SECISBP2L, SELENBP1, SELENOF, SELENOM, SELENON, SELENOW, SEMA5A, SEMA7A, SENP2, SENP7, SEPSECS, SEPTIN11, SEPTIN2, SEPTIN6, SERF2, SERGEF, SERINC1,
SERINC2, SERP1, SERPINB10, SERPINB2, SERPINB7, SERPINF1, SERPING1, SERPINH1, SERTAD2, SERTAD3, SESN1, SESN3, SESTD1, SET, SETBP1, SETD2, SEZ6L2, SF3B1, SF3B5, SF3B6, SFXN3, SFXN5, SGCB, SGCD, SGCG,
SGIP1, SGPL1, SGSM2, SH2B3, SH3BGRL3, SH3BP4, SH3D19, SH3GL3, SH3GLB1, SH3KBP1, SH3PXD2A, SH3PXD2B, SHARPIN, SHC1, SHC4, SHF, SHFL, SHISA5, SHOC2, SHOX2, SHQ1, SHROOM2, SHROOM3, SIAH1, SIDT2,
SIK3, SIN3A, SIPA1, SIRAL1, SIRT2, SIRT4, SIX4, SKIC3, SKP1, SKP2, SLC16A2, SLC1A3, SLC20A1, SLC22A15, SLC22A17, SLC22A23, SLC22A4, SLC23A2, SLC25A1, SLC25A12, SLC25A14, SLC25A20, SLC25A23, SLC25A28, SLC25A3,
SLC25A42, SLC25A43, SLC25A44, SLC25A5, SLC27A1, SLC2A10, SLC2A3, SLC30A7, SLC30A9, SLC31A2, SLC35A1, SLC35A2, SLC35A5, SLC35B3, SLC35B4, SLC35D4, SLC35F5, SLC36A1, SLC38A10, SLC38A11, SLC38A6, SLC39A1, SLC39A11, SLC39A14, SLC39A3,
SLC39A6, SLC39A7, SLC39A8, SLC39A9, SLC3A2, SLC40A1, SLC44A1, SLC44A2, SLC44A3, SLC46A3, SLC48A1, SLC4A11, SLC5A3, SLC67A1, SLC71A2, SLC7A5P2, SLC7A8, SLC9A1, SLC9A6, SLC9A9, SLC9D1, SLFN11, SLIT3, SLITRK1, SMAD4,
SMAD5, SMAGP, SMAP1, SMAP2, SMARCA2, SMARCB1, SMARCC1, SMARCC2, SMARCD3, SMARCE1, SMC4, SMCO4, SMG1, SMG7, SMIM14, SMIM19, SMIM29, SMIM3, SMIM43, SMO, SMUG1, SMYD3, SMYD4, SNAI2, SNAP25,
SNAP29, SNCA, SNCAIP, SNHG5, SNIP1, SNPH, SNRPN, SNTB1, SNU13, SNURF, SNX13, SNX17, SNX2, SNX21, SNX27, SNX3, SNX7, SOBP, SOCS1, SOCS4, SOCS5, SOD1, SORCS2, SOSTDC1, SOX11,
SOX4, SOX9, SPAG16, SPAG9, SPARC, SPATA18, SPATA7, SPATC1L, SPATS2, SPATS2L, SPCS1, SPCS3, SPG11, SPG21, SPHK2, SPIRE1, SPOCK1, SPON2, SPP1, SPRED1, SPRED2, SPRY2, SPRY4, SPRYD7, SPSB1,
SPSB3, SPTBN1, SPTLC1, SPTLC2, SPTSSA, SPTY2D1, SQLE, SQSTM1, SRA1, SREBF1, SREK1, SRF, SRGAP2, SRGAP3, SRI, SRP14, SRP9, SRPK2, SRPX, SRPX2, SRR, SRSF5, SRSF8, SRSF9, SRXN1,
SSBP1, SSBP2, SSBP3, SSPN, SSR1, SSR2, SSR4, SSU72, SSX2IP, ST13, ST3GAL4, ST3GAL5, ST6GAL1, ST8SIA2, STAG2, STAM, STARD10, STARD13, STARD3NL, STARD5, STARD7, STARD8, STAT1, STAT2, STAT3,
STAT4, STAU1, STC1, STEAP2, STIM1, STK26, STK3, STK36, STK38, STMN1, STMN2, STN1, STON1, STRA6, STRADA, STRADB, STRAP, STRN3, STT3B, STX10, STX12, STX16, STX3, STX4, STX5,
STX6, STXBP1, SUB1, SUGCT, SUGP2, SULF1, SULF2, SUMF1, SUMF2, SUMO2, SUOX, SUPT20H, SUPT4H1, SURF1, SURF4, SUSD6, SV2A, SVBP, SVEP1, SVIL, SWAP70, SYF2, SYMPK, SYNDIG1, SYNGR1,
SYNJ2, SYT1, SYT11, SYT7, SYTL2, SYVN1, TACC1, TADA3, TAF10, TAF2, TAF6, TAF7, TAGLN, TAMALIN, TANC1, TAOK2, TASOR, TATDN3, TAX1BP1, TBC1D14, TBC1D16, TBC1D17, TBC1D19, TBC1D20, TBC1D2B,
TBC1D7, TBC1D9, TBC1D9B, TBCA, TBCB, TBCK, TBL1XR1, TBL2, TBX15, TBX2, TBX3, TCAF1, TCEA1, TCEA2, TCEAL1, TCEAL2, TCEAL4, TCEAL8, TCEAL9, TCF12, TCF25, TCF3, TCF4, TCF7L2, TCFL5,
TCP1, TCTA, TCTN1, TCTN3, TEAD2, TECR, TEF, TEK, TENM3, TENT2, TENT5A, TERF2, TERF2IP, TESK1, TEX2, TEX29, TEX30, TFAP2C, TFB2M, TFDP2, TFG, TGFB3, TGFBI, TGFBR2, TGIF1,
THAP11, THAP12, THBS1, THBS2, THBS3, THOC3, THRA, THUMPD2, THY1, THYN1, TIA1, TIAL1, TIGAR, TIGD2, TIMM10B, TIMM22, TIMP1, TIMP2, TIMP3, TINF2, TIPARP, TIPE3, TIPRL, TLE2, TLE4,
TLE5, TLK2, TLN2, TM2D1, TM2D2, TM2D3, TM7SF2, TM9SF2, TMA7, TMBIM4, TMED10, TMED10P1, TMED2, TMED7, TMED9, TMEFF2, TMEM100, TMEM119, TMEM126A, TMEM126B, TMEM127, TMEM130, TMEM131L, TMEM132A, TMEM134,
TMEM141, TMEM14A, TMEM150A, TMEM158, TMEM167A, TMEM167B, TMEM169, TMEM179B, TMEM183A, TMEM183BP, TMEM200A, TMEM203, TMEM204, TMEM214, TMEM218, TMEM230, TMEM244, TMEM248, TMEM256, TMEM258, TMEM259, TMEM26, TMEM263, TMEM268, TMEM35A,
TMEM39A, TMEM41A, TMEM41B, TMEM43, TMEM45A, TMEM47, TMEM50B, TMEM59, TMEM59L, TMEM60, TMEM63B, TMEM64, TMEM69, TMEM80, TMEM8B, TMEM98, TMEM9B, TMF1, TMSB10, TMSB15A, TMSB15B, TMTC3, TMTC4, TMUB2, TMX3,
TMX4, TNC, TNFAIP1, TNFAIP8, TNFRSF10D, TNFRSF19, TNFRSF21, TNFSF10, TNFSF4, TNK2, TNRC6A, TNRC6B, TNS3, TOB1, TOM1, TOMM20, TOMM40L, TOMM7, TOP2B, TOR1A, TOR1AIP2, TOR3A, TOX2, TOX4, TP53,
TP53BP1, TP53I11, TP53I3, TP53INP1, TP53RK, TPGS2, TPM1, TPM2, TPM4, TPP1, TPRG1L, TPST1, TPST2, TPT1, TRADD, TRAF7, TRAK1, TRAK2, TRAM2, TRAPPC1, TRAPPC11, TRAPPC2, TRAPPC2B, TRAPPC4, TRIAP1,
TRIB1, TRIB2, TRIL, TRIM13, TRIM2, TRIM22, TRIM23, TRIM26, TRIM3, TRIM32, TRIM33, TRIM37, TRIM4, TRIM41, TRIM44, TRIM49, TRIM5, TRIM6, TRIM68, TRIM8, TRIOBP, TRIP11, TRIP4, TRIR, TRMT112,
TRO, TRPC1, TRPC4AP, TRPM4, TRPS1, TSC1, TSC2, TSC22D1, TSC22D3, TSEN34, TSG101, TSHZ1, TSHZ2, TSHZ3, TSKU, TSPAN3, TSPAN31, TSPAN5, TSPAN6, TSPAN9, TSPO, TSPYL1, TSPYL2, TSPYL4, TSPYL5,
TSR2, TTC14, TTC23, TTC3, TTC5, TTC8, TTL, TUB, TUBB3, TUBB6, TUBGCP6, TULP3, TULP4, TUSC3, TUT4, TUT7, TVP23B, TWIST1, TWSG1, TXN, TXNDC17, TXNDC5, UAP1L1, UBA3, UBA5,
UBA52, UBAC2, UBALD1, UBAP2L, UBB, UBC, UBE2A, UBE2D2, UBE2D3, UBE2E1, UBE2E2, UBE2E3, UBE2G1, UBE2H, UBE2L6, UBE2Q2, UBE3C, UBE4A, UBE4B, UBL3, UBL5, UBL7, UBLCP1, UBP1, UBQLN1,
UBQLN2, UBR7, UBTD1, UBXN1, UCHL1, UCHL3, UCN2, UFM1, UFSP2, UGP2, UHRF2, ULBP1, ULK1, UNC119, UNC45A, UNC50, UNC5B, UPRT, UQCC2, UQCR10, UQCRC1, UQCRC2, UQCRH, UQCRQ, URI1,
URM1, UROS, USB1, USF2, USO1, USP10, USP11, USP14, USP16, USP21, USP34, USP38, USP46, UST, UTP18, UVRAG, UXT, VAC14, VAMP1, VAMP2, VAMP3, VAMP4, VAMP5, VAMP7, VANGL2,
VASH1, VASH2, VASN, VAT1, VAT1L, VCAN, VCF1, VCL, VCPIP1, VCPKMT, VDR, VEGFA, VEGFB, VGF, VGLL4, VIM, VIPAS39, VKORC1, VLDLR, VMA21, VMA22, VOPP1, VPS16, VPS25, VPS26A,
VPS26C, VPS28, VPS37A, VPS37D, VPS39, VPS41, VPS45, VPS4B, VPS54, VPS8, VPS9D1, VTI1B, VWA5A, WAC, WAPL, WASF3, WASHC3, WASHC5, WASL, WBP1, WBP1L, WBP2, WDFY1, WDR1, WDR13,
WDR19, WDR20, WDR26, WDR27, WDR36, WDR37, WDR41, WDR45, WDR48, WDR59, WDR7, WDR81, WDR83OS, WDR91, WDSUB1, WHR1, WHRN, WIPF1, WIPI1, WIPI2, WLS, WNT5A, WRNIP1, WSB1, WTIP,
WWC3, XBP1, XKR8, XPC, XPNPEP1, XPO1, XPO7, XPR1, XRCC5, XXYLT1, YAE1, YAP1, YBEY, YBX1, YBX3, YIF1A, YIPF1, YJU2B, YPEL2, YPEL3, YPEL5, YTHDF1, YTHDF2, YTHDF3, YWHAB,
YWHAQ, ZBED5, ZBP1, ZBTB21, ZBTB33, ZBTB4, ZBTB46, ZBTB47, ZC2HC1A, ZC3H10, ZC3H12B, ZC3H14, ZC3HAV1, ZCCHC14, ZCCHC24, ZCCHC7, ZCCHC9, ZDHHC1, ZDHHC14, ZDHHC9, ZEB1, ZEB2, ZFAND3, ZFAND5, ZFHX3,
ZFP36L1, ZFP36L2, ZFP37, ZFP90, ZFP91, ZFPM1, ZFPM2, ZFR, ZFX, ZFYVE21, ZFYVE26, ZHX1, ZHX3, ZIC4, ZKSCAN7, ZMAT2, ZMAT5, ZMIZ1, ZMPSTE24, ZMYM3, ZMYM5, ZMYND8, ZNF10, ZNF106, ZNF135,
ZNF143, ZNF160, ZNF174, ZNF189, ZNF197, ZNF211, ZNF213, ZNF217, ZNF219, ZNF227, ZNF248, ZNF25, ZNF260, ZNF274, ZNF277, ZNF280C, ZNF286A, ZNF32, ZNF320, ZNF329, ZNF362, ZNF365, ZNF385D, ZNF404, ZNF415,
ZNF419, ZNF428, ZNF444, ZNF45, ZNF467, ZNF503, ZNF512, ZNF521, ZNF532, ZNF558, ZNF565, ZNF580, ZNF615, ZNF621, ZNF626, ZNF629, ZNF664, ZNF689, ZNF706, ZNF791, ZNF805, ZNF830, ZNFX1, ZNG1E, ZNHIT1,
ZNHIT6, ZNRD2, ZRANB2, ZSCAN18, ZSCAN2, ZSCAN32, ZSWIM4, ZSWIM8

Set: valproic acid homo sapiens gpl6883 gse26940 chdir
Study: GSE26940
